Organism: Homo sapiens
Source: Harmonizome dataset Tahoe Therapeutics Tahoe 100M Perturbation Atlas
Set type: drug perturbation
Association: gene-drug perturbation associations by differential expression of gene following drug perturbation
Measurement: gene expression by RNA-seq

Increased expression (100):
- LMO7 (LIM domain 7)
- DST (dystonin)
- TNNC1 (troponin C1, slow skeletal and cardiac type)
- AKAP13 (A-kinase anchoring protein 13)
- B2M (beta-2-microglobulin)
- FNDC3B (fibronectin type III domain containing 3B)
- MBNL2 (muscleblind like splicing regulator 2)
- MACC1 (MET transcriptional regulator MACC1)
- EXT1 (exostosin glycosyltransferase 1)
- MYO5B (myosin VB)
- PERP (p53 apoptosis effector related to PMP22)
- ZBTB20 (zinc finger and BTB domain containing 20)
- TRIO (trio Rho guanine nucleotide exchange factor)
- FTL (ferritin light chain)
- SPTBN1 (spectrin beta, non-erythrocytic 1)
- TXNRD1 (thioredoxin reductase 1)
- NTN4 (netrin 4)
- MYH9 (myosin heavy chain 9)
- NCKAP5 (NCK associated protein 5)
- SOX4 (SRY-box transcription factor 4)
- LCN2 (lipocalin 2)
- HKDC1 (hexokinase domain containing 1)
- FRMD5 (FERM domain containing 5)
- ERRFI1 (ERBB receptor feedback inhibitor 1)
- EPS8 (EGFR pathway substrate 8, signaling adaptor)
- C6orf132 (chromosome 6 open reading frame 132)
- CXCL8 (C-X-C motif chemokine ligand 8)
- MACF1 (microtubule actin crosslinking factor 1)
- LDHA (lactate dehydrogenase A)
- LPP (LIM domain containing preferred translocation partner in lipoma)
- ITGA2 (integrin subunit alpha 2)
- SPRR1A (small proline rich protein 1A)
- GULP1 (GULP PTB domain containing engulfment adaptor 1)
- SAMD4A (sterile alpha motif domain containing 4A)
- GCLC (glutamate-cysteine ligase catalytic subunit)
- FTH1 (ferritin heavy chain 1)
- S100A6 (S100 calcium binding protein A6)
- ADAMTS9 (ADAM metallopeptidase with thrombospondin type 1 motif 9)
- ZNF292 (zinc finger protein 292)
- PCSK5 (proprotein convertase subtilisin/kexin type 5)
- B4GALT5 (beta-1,4-galactosyltransferase 5)
- IFI27 (interferon alpha inducible protein 27)
- CTNND1 (catenin delta 1)
- CLIP1 (CAP-Gly domain containing linker protein 1)
- DCBLD2 (discoidin, CUB and LCCL domain containing 2)
- PARP4 (poly(ADP-ribose) polymerase family member 4)
- DIAPH1 (diaphanous related formin 1)
- KYNU (kynureninase)
- ACTG1 (actin gamma 1)
- USP53 (ubiquitin specific peptidase 53)
- CD44 (CD44 molecule (IN blood group))
- TJP1 (tight junction protein 1)
- DAB2 (DAB adaptor protein 2)
- VEGFA (vascular endothelial growth factor A)
- KLF6 (KLF transcription factor 6)
- ATXN1 (ataxin 1)
- TANC2 (tetratricopeptide repeat, ankyrin repeat and coiled-coil containing 2)
- APP (amyloid beta precursor protein)
- MGLL (monoglyceride lipase)
- DUSP16 (dual specificity phosphatase 16)
- KRT23 (keratin 23)
- TXNIP (thioredoxin interacting protein)
- UBC (ubiquitin C)
- TACSTD2 (tumor associated calcium signal transducer 2)
- SMAD3 (SMAD family member 3)
- ERO1A (endoplasmic reticulum oxidoreductase 1 alpha)
- JMJD1C (jumonji domain containing 1C)
- PHLDA1 (pleckstrin homology like domain family A member 1)
- CLDN4 (claudin 4)
- RAB11FIP1 (RAB11 family interacting protein 1)
- TSC22D2 (TSC22 domain family member 2)
- RNF149 (ring finger protein 149)
- ANXA1 (annexin A1)
- CAPN2 (calpain 2)
- ANXA3 (annexin A3)
- POTEF (POTE ankyrin domain family member F)
- TPM4 (tropomyosin 4)
- SLTM (SAFB like transcription modulator)
- KRT19 (keratin 19)
- CEACAM5 (CEA cell adhesion molecule 5)
- CREB5 (cAMP responsive element binding protein 5)
- RFFL (ring finger and FYVE like domain containing E3 ubiquitin protein ligase)
- UBE2H (ubiquitin conjugating enzyme E2 H)
- FZR1 (fizzy and cell division cycle 20 related 1)
- RND3 (Rho family GTPase 3)
- TMSB10 (thymosin beta 10)
- NDRG1 (N-myc downstream regulated 1)
- ETV6 (ETS variant transcription factor 6)
- ERC2 (ELKS/RAB6-interacting/CAST family member 2)
- PPP1R15A (protein phosphatase 1 regulatory subunit 15A)
- MGAT5 (alpha-1,6-mannosylglycoprotein 6-beta-N-acetylglucosaminyltransferase)
- SPTAN1 (spectrin alpha, non-erythrocytic 1)
- PELI1 (pellino E3 ubiquitin protein ligase 1)
- MYH14 (myosin heavy chain 14)
- EIF4G2 (eukaryotic translation initiation factor 4 gamma 2)
- B3GNT5 (UDP-GlcNAc:betaGal beta-1,3-N-acetylglucosaminyltransferase 5)
- ZNFX1 (zinc finger NFX1-type containing 1)
- MYL6 (myosin light chain 6)
- MYOF (myoferlin)
- CEMIP2 (cell migration inducing hyaluronidase 2)

Decreased expression (100):
- INTS6 (integrator complex subunit 6)
- GMDS (GDP-mannose 4,6-dehydratase)
- TPT1 (tumor protein, translationally-controlled 1)
- HCN1 (hyperpolarization activated cyclic nucleotide gated potassium channel 1)
- DNAJC15 (DnaJ heat shock protein family (Hsp40) member C15)
- EPSTI1 (epithelial stromal interaction 1)
- CHST11 (carbohydrate sulfotransferase 11)
- PHF3 (PHD finger protein 3)
- EGR1 (early growth response 1)
- NFAT5 (nuclear factor of activated T cells 5)
- STAT1 (signal transducer and activator of transcription 1)
- STS (steroid sulfatase)
- RIGI (RNA sensor RIG-I)
- NPSR1 (neuropeptide S receptor 1)
- PLSCR2 (phospholipid scramblase 2)
- CYP3A5 (cytochrome P450 family 3 subfamily A member 5)
- LYZ (lysozyme)
- PTMA (prothymosin alpha)
- SYNE2 (spectrin repeat containing nuclear envelope protein 2)
- XAF1 (XIAP associated factor 1)
- MAML2 (mastermind like transcriptional coactivator 2)
- SNTB1 (syntrophin beta 1)
- HSPA5 (heat shock protein family A (Hsp70) member 5)
- PLSCR1 (phospholipid scramblase 1)
- SLC12A2 (solute carrier family 12 member 2)
- LRCH1 (leucine rich repeats and calponin homology domain containing 1)
- MAP7 (microtubule associated protein 7)
- TNS4 (tensin 4)
- JUN (Jun proto-oncogene, AP-1 transcription factor subunit)
- TM4SF19 (transmembrane 4 L six family member 19)
- EPHB2 (EPH receptor B2)
- RAD51B (RAD51 paralog B)
- VMP1 (vacuole membrane protein 1)
- MCTP1 (multiple C2 and transmembrane domain containing 1)
- SP100 (SP100 nuclear body protein)
- PRKCA (protein kinase C alpha)
- EZR (ezrin)
- STAT3 (signal transducer and activator of transcription 3)
- RSAD2 (radical S-adenosyl methionine domain containing 2)
- TM4SF1 (transmembrane 4 L six family member 1)
- DNAJC3 (DnaJ heat shock protein family (Hsp40) member C3)
- RAB7A (RAB7A, member RAS oncogene family)
- ARIH1 (ariadne RBR E3 ubiquitin protein ligase 1)
- SERINC5 (serine incorporator 5)
- PLA2G2A (phospholipase A2 group IIA)
- LAMA4 (laminin subunit alpha 4)
- AHI1 (Abelson helper integration site 1)
- SQSTM1 (sequestosome 1)
- SEMA4B (semaphorin 4B)
- NKD1 (NKD inhibitor of Wnt signaling pathway 1)
- IFIT3 (interferon induced protein with tetratricopeptide repeats 3)
- TFRC (transferrin receptor)
- ZMYND8 (zinc finger MYND-type containing 8)
- MUC20 (mucin 20, cell surface associated)
- IMMP2L (inner mitochondrial membrane peptidase subunit 2)
- POU2F2 (POU class 2 homeobox 2)
- SETX (senataxin)
- RABGAP1L (RAB GTPase activating protein 1 like)
- FOS (Fos proto-oncogene, AP-1 transcription factor subunit)
- LOC102724023 (glutamine amidotransferase class 1 domain containing 3B)
- PARP14 (poly(ADP-ribose) polymerase family member 14)
- ANXA2 (annexin A2)
- FBXO39 (F-box protein 39)
- NR6A1 (nuclear receptor subfamily 6 group A member 1)
- PMP22 (peripheral myelin protein 22)
- LLGL2 (LLGL scribble cell polarity complex component 2)
- MEIS2 (Meis homeobox 2)
- MBD5 (methyl-CpG binding domain protein 5)
- RALY (RALY heterogeneous nuclear ribonucleoprotein)
- DSCAML1 (DS cell adhesion molecule like 1)
- SCD (stearoyl-CoA desaturase)
- BAIAP2L1 (BAR/IMD domain containing adaptor protein 2 like 1)
- PDE4D (phosphodiesterase 4D)
- TUFT1 (tuftelin 1)
- MAP3K5 (mitogen-activated protein kinase kinase kinase 5)
- IER3 (immediate early response 3)
- GOLGB1 (golgin B1)
- LRRC8A (leucine rich repeat containing 8 VRAC subunit A)
- PATJ (PATJ crumbs cell polarity complex component)
- NT5C2 (5'-nucleotidase, cytosolic II)
- ERBIN (erbb2 interacting protein)
- ITGA1 (integrin subunit alpha 1)
- PTPN12 (protein tyrosine phosphatase non-receptor type 12)
- CBFA2T2 (CBFA2/RUNX1 partner transcriptional co-repressor 2)
- PAN3 (poly(A) specific ribonuclease subunit PAN3)
- TOX3 (TOX high mobility group box family member 3)
- RPS24 (ribosomal protein S24)
- FHIT (fragile histidine triad diadenosine triphosphatase)
- UBAP2 (ubiquitin associated protein 2)
- ASH1L (ASH1 like histone lysine methyltransferase)
- NF1 (neurofibromin 1)
- ANKRD17 (ankyrin repeat domain 17)
- NCOA7 (nuclear receptor coactivator 7)
- SHB (SH2 domain containing adaptor protein B)
- NAALADL2 (N-acetylated alpha-linked acidic dipeptidase like 2)
- NUFIP2 (nuclear FMR1 interacting protein 2)
- DIS3 (DIS3 exosome endoribonuclease and 3'-5' exoribonuclease)
- LDLRAD4 (low density lipoprotein receptor class A domain containing 4)
- MSI2 (musashi RNA binding protein 2)
- ZCCHC7 (zinc finger CCHC-type containing 7)

Gene list: vincristine_COLO 205
vincristine perturbation in COLO 205 cell line (Tahoe Therapeutics)
